Set: BRD-K99818283_PIK-90_HA1E_24.0_h_10.0_um
Species: Homo sapiens
Database: Harmonizome dataset LINCS L1000 CMAP Signatures of Differentially Expressed Genes for Small Molecules
Set type: small molecule perturbation
Association: gene-small molecule associations by differential expression of gene following small molecule perturbation
Measurement: gene expression by L1000 assay

Increased expression (73):
1060P11.3, ADGRG6, ADH1B, ADIPOQ, AMIGO2, AMOTL2, ARID5B, ASPN, C1orf115, CD55, CD93, CD99, CDKN1A, CITED2, COL10A1, CRIM1, CRISP3, CTSK, DDX3Y, DEPP1, DUSP4, DUSP6, EDN1, EIF1AY, FABP4,
FBLN1, FILIP1L, FOXO4, GDF15, GREM1, GSAP, HOPX, HSD17B11, IGFBP7, IGHM, IGKV1-5, IGKV4-1, IGLJ3, IGLL3P, IRS1, IRS2, ITGB5, KDM5D, KRT18, LIMCH1, LOC100272216, MGP, MMP11, MMP2, MPDZ,
MYH11, MYO6, NOX4, NUAK1, PAWR, PBXIP1, PLN, PLSCR4, PRKACB, RARRES2, RGS5, RPS4Y1, SERPINB9, SLC35E2B, SP110, SPARC, SULF1, THBS1, TM7SF2, TPP1, TRAPPC6A, TRD, TRIB2

Decreased expression (39):
AK4, BOP1, CA12, CD24, CD58, CXCL8, DDIT4, DLK1, EIF5, ENPP2, FAM162A, FASTKD5, FKBP14, GPM6B, HIGD1A, HILPDA, HMGCS2, HOMER2, HOXB6, IGFBP3, KDELR2, KLK6, LOC100505650, MAPKAPK5, NOP16,
PAX8, PDIA6, PFN2, PGAM1, PGK1, PGM1, PLIN2, PTN, PTX3, PUF60, SLC2A1, SPAG4, TMEM176A, UCK2
